Gene list: ML-3163
Species: Homo sapiens
Database: Enrichr library LINCS L1000 Chem Pert Consensus Sigs
Set type: genes differentially expressed after treatment with a drug or compound
Resource: https://maayanlab.cloud/sigcom-lincs/#/Download

Up-regulated or higher (244):
ABCC3, ABLIM1, ACTR3B, ADARB1, ADD3, ADGRG2, ADGRL2, ADH5, ADIPOQ, ADIRF, AHNAK, AHR, AKAP12, ALCAM, ALDH1A3, ALDH5A1, ANK3, ANXA1, ANXA3, AP1S1, APRT, ARHGAP29, ARHGDIB, ASB13, ASPH,
ATP10A, ATP6V1D, AUTS2, B3GALNT1, B4GALT6, BCAT1, BDNF, BEX1, BEX3, BHLHE41, BICD1, BIRC2, BUB3, C2CD2, C7, CACNA1A, CALD1, CAMK2N1, CAMP, CAPZA1, CASP2, CASP6, CAV2, CBFB, CCN3,
CD36, CDC42EP3, CDH2, CDK14, CHRDL1, CIDEA, CITED2, CNN3, COPS7A, CRIM1, CRIP1, CRIP2, CRYBG1, CRYBG3, CST6, CTNND1, CTSA, CYP1B1, CYP4B1, DCK, DHDDS, DKK1, DMD, DNMT3B, DOK5,
DPYD, DPYSL3, DSP, EFR3A, EI24, ELF5, EPB41L4B, EZR, FABP4, FABP7, FBXO11, FHL1, FLG, FLRT3, FMO2, FOLR1, FOXC1, FUBP1, G0S2, GAL, GALNT11, GALNT6, GAP43, GGCT, GLS,
GNG11, GSTT1, HLA-B, HOPX, HOXC10, HOXC4, HOXC6, IARS2, ID4, IGF2BP3, IGFBP4, IKBKE, ITGA6, ITSN1, JAM2, KCNJ16, KCTD12, KIF20A, KRT7, LAMP5, LANCL1, LDHB, LGALS3, LPL, LRRN3,
MAMLD1, MARCKSL1, MAT2A, MAT2B, MELK, MFAP3L, MGLL, MPO, MPPED2, MRS2, MYBL1, MYL9, MYOF, NAE1, NANOG, NFATC3, NFIB, NLRP2, NME4, NOTCH2, NOTCH2NLA, NPIPB3, NPM1, NPR3, NQO2,
NR2F1, NRN1, NTAN1, NTM, NUDT4, NUP43, NUTF2, OXTR, PAK1IP1, PAPSS2, PAQR3, PARP2, PBX1, PCLO, PCNA, PDGFC, PDZD2, PDZK1, PEA15, PEG10, PLAAT3, PLBD1, PLCB3, PLEKHA5, PLIN1,
PNISR, PODXL, POGLUT2, PRKAR2B, PRKDC, PSMD5, PTX3, QPCT, RAD51AP1, RAG1, RBMS1, RBP1, RFNG, RFTN1, RRAS, RRS1, S100A11, SCGB2A1, SCGB2A2, SCRN1, SEMA3C, SETD6, SFTPA2, SH3BGRL, SHCBP1,
SKAP2, SLC7A6, SLIT2, SMARCA1, SMC1A, SNX11, SOAT1, SORL1, SOX9, SPAG16, SRI, SRPX, SRPX2, SSBP2, STEAP1, STK10, STX7, SWAP70, TACSTD2, TFAP2C, TFPI2, TGFBR2, THBS1, TMT1A, TNFSF4,
TPM2, TRAPPC2, TRAPPC3, TRIB2, TSPO, UBE2G2, UPK1B, UTRN, VCL, VIM, VPS35, WNT5A, YWHAB, ZBTB20, ZFC3H1, ZMAT3, ZNF226, ZNF589, ZNF652

Down-regulated or lower (245):
ARHGEF2 ITM2C CXCL1 IFI27 CD55 IFITM1 CSRP3 RYBP MANF GZMB FCGR2C MYL1 FCER1G ADORA2B SLC16A1 SLC2A1 FCGBP WIPI1 EIF2AK3 SMPDL3A MAPK6 MMP12 MAGEA3 SERPINF1 GZMA
ATP2B1 RAPGEF2 TCF12 ALDH1A2 COL6A2 RIMS3 JCHAIN C5 GCNT3 SULT1A2 GUCY1A1 CD86 ACSL3 GEM MYOT DDIT3 CSF2RA PFKM KLK11 CNPY3 AIM2 FASTKD5 EGR1 ATP2A2 MYO1D
SAMSN1 MT1G SLCO4A1 PI3 TST CREB3L2 KLRK1 CHRNA1 SULT1A1 CEACAM1 ACTA1 KCNN3 TNNC2 CAPN3 PTP4A1 AGT HLA-DQA1 TNNI1 FCGR2B FIS1 GLUL PIP5K1B MITF CLCA4 HERPUD1
MYOZ2 AGPAT5 SGPP1 GREM1 ASPN ST18 NFIL3 BAG3 CYTIP TTN DSC3 CXCL11 CELF2 PTGER4 TMEM176B POU2AF1 CDC20 SAT1 S100A9 HSPA6 MAGEA6 ISG20 INHBA COCH CXCL9
SERPINB4 NT5DC2 ST6GAL1 C2 TMEM176A SPEN FA2H PSAP CXCL10 UGT2B17 IGFBP2 NGRN KLK10 ABL1 PCSK6 GNLY OLFML2A E2F2 JMJD6 CXCL6 EFNA1 SLN TEX10 NID1 TDO2
MYH2 AKR1B10 RGCC GPX2 EIF1B CHN2 IDH2 MAGEA12 SVIL IDO1 TSPAN7 KCTD5 S100P GAB2 ACTC1 SLC24A3 KLHL41 COL3A1 COL15A1 CKM PER1 MUC2 RBPJ AOPEP DNAJB9
FABP1 YME1L1 JAM3 YBX3 PLVAP PLEKHB1 SDF2L1 ODC1 S100A14 SIK1 HMGCR HSPA5 CANT1 HBB KRT6A SSR4 SPON2 ASS1 CXCL13 BTK ADAMDEC1 HSPA2 ENO3 PMP22 FCGR2A
MTUS1 GBP1 NFE2L2 MYH3 KLHL21 USP3 ACP5 CHST11 HMOX1 CRYM HBEGF CA2 ZG16 AOC1 MMP11 TNC FCGRT PLA2G2A GNA11 SLC39A14 ETS2 RLF ELMO1 CCL4 ANGPTL2
VSNL1 CCL18 FKBP11 BMP4 SLC39A8 CTSK MZB1 TCIM SLAMF7 CD8A ENPP2 CD40 HSPA4L ATF3 C1QB PLAC8 SELENOW SERPING1 STK26 LSM5 ALDH1A1 CTSH ASNS MMP3 CLDND1
IL1R2 PER2 PRAME SREBF1 CFB CPA3 TNNT1 SELENBP1 OSER1 CEACAM5 CDKN1A SPINK4 IVNS1ABP TMSB15A HSPA8 EIF5 GPNMB PDLIM5 TXNIP SETBP1
